Organism: Mus musculus
Source: Enrichr library HDSigDB Mouse 2021
Set type: gene signatures collected for Huntington's disease research
Resource: https://www.hdinhd.org/

Genes (202):
Svop, Nudt3, Rps10, Ndel1, Dmtn, Dusp7, Kctd2, Arhgap1, Hnrnpab, Prdx6, Prdx4, Taf6l, Ptdss2, Slc24a3, Kcnma1, Mgll, Plxdc1, Ift22, Oprl1, Pradc1, Tnfaip1, Syncrip, Prom1, Kif17, Krtcap2,
Cxxc5, Eif2d, Neto1, Slit2, Srd5a3, Plcl2, Ap2s1, Cdc73, Cyfip2, Slc7a4, Tubb2b, Lmbrd1, Slc25a22, Ahctf1, Uchl1, Parp1, Yipf4, Rnpep, Osbpl1a, Crem, Pak1, Cnih3, Cpsf2, Srebf2, Mcee,
Gtf2e2, Rcor1, Phlpp1, Ttl, Lyrm1, Cyb5r1, Pdcd2l, Cdk9, Id4, Ap3m2, Rbm39, Bysl, Tcf19, Whr1, Gp1bb, St3gal5, Synj2, Ankrd17, Ssna1, Ythdf3, Ndufs4, Gdpd5, Nmt1, Bri3, Asb11,
Ift57, Glce, Vmp1, Stx6, Ptp4a2, Llph, Map7d1, Spr, Dkkl1, Porcn, Riox1, Shisa5, Ap5m1, Aup1, Dpcd, Tuba4a, Tpst2, Mapkap1, Thop1, Man2a1, Ddhd2, Calb1, Wsb2, Map3k7, Cfap298,
Plppr2, Enkd1, Rhobtb2, Ankib1, Fzr1, Dgkz, Ccdc28a, Pkig, Hk1, Vps37c, Abhd17a, Elmo2, Yipf5, Tex261, Sesn1, Rab4a, Git1, Rxra, Igfbp6, Adcyap1, Rab33a, Gnb2, Glcci1, Glul, Wdr54,
Mboat7, Prxl2a, Atf7ip, Epor, Cyth2, Tmed9, Nfyb, Rpa1, Atp9b, Syn1, Rc3h2, B4galnt1, Sh3glb2, Ccn2, Rpusd1, Gpr180, Nefm, Rspry1, Uxt, Tnnc1, Srsf3, Stmn4, Ppp1ca, Lrrc14, Myo18a,
Slc35b4, Ripor2, Emc10, Fgfr1op2, Tomm34, Pdlim1, Sf1, Tmem175, Med24, Rnf145, Arpc4, Syt12, Agpat3, Mad2l1, Znhit1, Nabp2, Rad23b, Nhp2, Gucy1b1, Kpna1, Pld3, Zdhhc4, Psd, Grik5, Septin5,
Parp6, Znfx1, Diaph3, Pih1d1, Brap, Ttyh1, Ovol2, Exosc4, Carm1, Rtn4r, Elovl5, Rabgap1l, Scarb1, Wdr12, Elavl4, Slc60a1, Pip5k1c, Ttc27, B3galt2, Pip4k2c, Tubb4b, Rgs4, Tmem163, Tmem132a, Atf6,
Psmd8, Lrrn1

Set: Cingulate (Layer 5 And 6), Somatosensory (Layer 5), And Basolateral Amygdala Pyramidal Neuron Gene Module 1 PMID19638972
Study: PMID:19638972
